Organism: Homo sapiens
Source: Harmonizome dataset Tahoe Therapeutics Tahoe 100M Perturbation Atlas
Set type: drug perturbation
Association: gene-drug perturbation associations by differential expression of gene following drug perturbation
Measurement: gene expression by RNA-seq

Increased expression (100):
- SDK1 (sidekick cell adhesion molecule 1)
- FAM13A (family with sequence similarity 13 member A)
- SOD2 (superoxide dismutase 2)
- UBR5 (ubiquitin protein ligase E3 component n-recognin 5)
- PRELID2 (PRELI domain containing 2)
- GRB10 (growth factor receptor bound protein 10)
- SERPINE1 (serpin family E member 1)
- GPC6 (glypican 6)
- NDRG1 (N-myc downstream regulated 1)
- FHIP1A (FHF complex subunit HOOK interacting protein 1A)
- GPRC5A (G protein-coupled receptor class C group 5 member A)
- NAV2 (neuron navigator 2)
- MEF2A (myocyte enhancer factor 2A)
- DDIT3 (DNA damage inducible transcript 3)
- AGAP1 (ArfGAP with GTPase domain, ankyrin repeat and PH domain 1)
- PDE4D (phosphodiesterase 4D)
- ITPR1 (inositol 1,4,5-trisphosphate receptor type 1)
- DLG1 (discs large MAGUK scaffold protein 1)
- SMAD3 (SMAD family member 3)
- FLNB (filamin B)
- RAD51B (RAD51 paralog B)
- NGLY1 (N-glycanase 1)
- FAM20C (FAM20C golgi associated secretory pathway kinase)
- LIMCH1 (LIM and calponin homology domains 1)
- IGFBP3 (insulin like growth factor binding protein 3)
- PDK3 (pyruvate dehydrogenase kinase 3)
- LOX (lysyl oxidase)
- ABCA1 (ATP binding cassette subfamily A member 1)
- ADD3 (adducin 3)
- CA12 (carbonic anhydrase 12)
- PLOD2 (procollagen-lysine,2-oxoglutarate 5-dioxygenase 2)
- PIAS2 (protein inhibitor of activated STAT 2)
- ELL2 (elongation factor for RNA polymerase II 2)
- ZMYND8 (zinc finger MYND-type containing 8)
- GBE1 (1,4-alpha-glucan branching enzyme 1)
- CAMK1D (calcium/calmodulin dependent protein kinase ID)
- RARB (retinoic acid receptor beta)
- GALNT18 (polypeptide N-acetylgalactosaminyltransferase 18)
- PARP8 (poly(ADP-ribose) polymerase family member 8)
- TRIO (trio Rho guanine nucleotide exchange factor)
- ADAMTS14 (ADAM metallopeptidase with thrombospondin type 1 motif 14)
- KMT2C (lysine methyltransferase 2C)
- RUNX2 (RUNX family transcription factor 2)
- HELZ (helicase with zinc finger)
- LRRFIP1 (LRR binding FLII interacting protein 1)
- ZNF292 (zinc finger protein 292)
- EDIL3 (EGF like and discoidin domains 3)
- ERO1A (endoplasmic reticulum oxidoreductase 1 alpha)
- SLC6A6 (solute carrier family 6 member 6)
- RAI14 (retinoic acid induced 14)
- TSPAN5 (tetraspanin 5)
- SLTM (SAFB like transcription modulator)
- STAT1 (signal transducer and activator of transcription 1)
- KCTD16 (potassium channel tetramerization domain containing 16)
- PTPRR (protein tyrosine phosphatase receptor type R)
- GYS1 (glycogen synthase 1)
- RABGEF1 (RAB guanine nucleotide exchange factor 1)
- PHF21A (PHD finger protein 21A)
- LPP (LIM domain containing preferred translocation partner in lipoma)
- ESYT2 (extended synaptotagmin 2)
- MACF1 (microtubule actin crosslinking factor 1)
- SCD (stearoyl-CoA desaturase)
- DST (dystonin)
- PRR16 (proline rich 16)
- TTC28 (tetratricopeptide repeat domain 28)
- MECOM (MDS1 and EVI1 complex locus)
- HERC3 (HECT and RLD domain containing E3 ubiquitin protein ligase 3)
- TLR2 (toll like receptor 2)
- CEP250 (centrosomal protein 250)
- HNRNPA1 (heterogeneous nuclear ribonucleoprotein A1)
- DOCK5 (dedicator of cytokinesis 5)
- KDM2A (lysine demethylase 2A)
- UBE2O (ubiquitin conjugating enzyme E2 O)
- ICAM1 (intercellular adhesion molecule 1)
- PCSK5 (proprotein convertase subtilisin/kexin type 5)
- PTTG1IP (PTTG1 interacting protein)
- LDHA (lactate dehydrogenase A)
- RICTOR (RPTOR independent companion of MTOR complex 2)
- PFKP (phosphofructokinase, platelet)
- KCNMA1 (potassium calcium-activated channel subfamily M alpha 1)
- ATXN1 (ataxin 1)
- ANXA1 (annexin A1)
- FNDC3B (fibronectin type III domain containing 3B)
- JARID2 (jumonji and AT-rich interaction domain containing 2)
- IGF1R (insulin like growth factor 1 receptor)
- ABL2 (ABL proto-oncogene 2, non-receptor tyrosine kinase)
- PLIN2 (perilipin 2)
- RAB8B (RAB8B, member RAS oncogene family)
- RBM39 (RNA binding motif protein 39)
- CACNB4 (calcium voltage-gated channel auxiliary subunit beta 4)
- ZNRF1 (zinc and ring finger 1)
- SKAP2 (src kinase associated phosphoprotein 2)
- NFAT5 (nuclear factor of activated T cells 5)
- H1-0 (H1.0 linker histone)
- BABAM2 (BRISC and BRCA1 A complex member 2)
- HDAC9 (histone deacetylase 9)
- LRMDA (leucine rich melanocyte differentiation associated)
- ANGPTL4 (angiopoietin like 4)
- CCNL1 (cyclin L1)
- SREBF2 (sterol regulatory element binding transcription factor 2)

Decreased expression (100):
GAPDH, CD44, VIM, HSPA5, PTMA, SIPA1L1, HSP90B1, GLCCI1, CD55, FTL, UBC, RAB27B, TM4SF1, IER3, ANTXR2, OSMR, POTEF, KYNU, NAMPT, RPLP1, RPS6, SEMA3A, AHNAK, HIF1A, HAS2,
ACTG1, S100A6, MARCKS, GOLGA4, TPT1, STC1, VDAC1, CCNI, MYC, ARHGAP5, RPLP2, MT2A, ANKRD28, HSP90AB1, RPS8, TMSB10, RPS21, RPS24, NRP1, ITGA2, NAP1L1, LRRFIP2, TFPI2, RPL28, PABPC1,
B4GALT5, PNRC1, EIF5B, IL1R1, RPLP0, AKAP9, PALM2AKAP2, RPS23, RPL32, ATP2B4, HMGA2, TPST1, PKM, MKLN1, RPS16, FNBP1, KTN1, SLC7A2, LMAN1, RBM25, EIF3A, DAAM1, FRMD5, S100A10, SEPTIN7,
MBD5, EIF3B, TXNRD1, HSPD1, RPS29, VRK2, PTBP3, RPL34, BPTF, SLC25A37, GPCPD1, MARS1, RAD21, CXCL5, KIAA1217, PARD3, AKAP13, CDH2, NTN4, RPL19, PDIA4, GRAMD1B, NUCKS1, CDCP1, BMAL2

Set: Posaconazole_NCI-H1792
Posaconazole perturbation in NCI-H1792 cell line (Tahoe Therapeutics)
